Gene set: Penfluridol_NCI-H23
Species: Homo sapiens
Database: Harmonizome dataset Tahoe Therapeutics Tahoe 100M Perturbation Atlas
Description: Penfluridol perturbation in NCI-H23 cell line (Tahoe Therapeutics)
Set type: drug perturbation
Association: gene-drug perturbation associations by differential expression of gene following drug perturbation
Measurement: gene expression by RNA-seq

Increased expression (100):
- TXNRD1 (thioredoxin reductase 1)
- ZFAND3 (zinc finger AN1-type containing 3)
- TRIO (trio Rho guanine nucleotide exchange factor)
- ERRFI1 (ERBB receptor feedback inhibitor 1)
- GRAMD1B (GRAM domain containing 1B)
- ARID2 (AT-rich interaction domain 2)
- MARCHF4 (membrane associated ring-CH-type finger 4)
- PABPC1 (poly(A) binding protein cytoplasmic 1)
- RTN4 (reticulon 4)
- ZCCHC7 (zinc finger CCHC-type containing 7)
- EEF1A1 (eukaryotic translation elongation factor 1 alpha 1)
- KDM2A (lysine demethylase 2A)
- PUM2 (pumilio RNA binding family member 2)
- XPO1 (exportin 1)
- KPNA4 (karyopherin subunit alpha 4)
- CAMKMT (calmodulin-lysine N-methyltransferase)
- CAMTA1 (calmodulin binding transcription activator 1)
- STAT1 (signal transducer and activator of transcription 1)
- SRGAP1 (SLIT-ROBO Rho GTPase activating protein 1)
- ZNF292 (zinc finger protein 292)
- EXOC4 (exocyst complex component 4)
- PPP2R5E (protein phosphatase 2 regulatory subunit B'epsilon)
- EIF4B (eukaryotic translation initiation factor 4B)
- GPHN (gephyrin)
- CMSS1 (cms1 ribosomal small subunit homolog)
- FAM168A (family with sequence similarity 168 member A)
- FMNL2 (formin like 2)
- PPP3R1 (protein phosphatase 3 regulatory subunit B, alpha)
- ZFC3H1 (zinc finger C3H1-type containing)
- PPP6R3 (protein phosphatase 6 regulatory subunit 3)
- WDR43 (WD repeat domain 43)
- PTK2 (protein tyrosine kinase 2)
- DENND5B (DENN domain containing 5B)
- MED13L (mediator complex subunit 13L)
- MNAT1 (MNAT1 component of CDK activating kinase)
- ADAM17 (ADAM metallopeptidase domain 17)
- JMJD1C (jumonji domain containing 1C)
- YES1 (YES proto-oncogene 1, Src family tyrosine kinase)
- GATAD2B (GATA zinc finger domain containing 2B)
- RNF145 (ring finger protein 145)
- PHIP (PHIP subunit of CUL4-Ring ligase complex)
- COG5 (component of oligomeric golgi complex 5)
- SLC2A3 (solute carrier family 2 member 3)
- GNAI3 (G protein subunit alpha i3)
- THOC1 (THO complex subunit 1)
- PALS2 (protein associated with LIN7 2, MAGUK p55 family member)
- PCNX1 (pecanex 1)
- NCKAP1 (NCK associated protein 1)
- HSP90AB1 (heat shock protein 90 alpha family class B member 1)
- CDYL (chromodomain Y like)
- BBX (BBX high mobility group box domain containing)
- PPP2R2A (protein phosphatase 2 regulatory subunit Balpha)
- NUP153 (nucleoporin 153)
- CRIM1 (cysteine rich transmembrane BMP regulator 1)
- CKAP5 (cytoskeleton associated protein 5)
- LRPPRC (leucine rich pentatricopeptide repeat containing)
- RUSC2 (RUN and SH3 domain containing 2)
- EXT1 (exostosin glycosyltransferase 1)
- SINHCAF (SIN3-HDAC complex associated factor)
- SNRNP200 (small nuclear ribonucleoprotein U5 subunit 200)
- PPM1L (protein phosphatase, Mg2+/Mn2+ dependent 1L)
- MAPK8 (mitogen-activated protein kinase 8)
- EXOC6B (exocyst complex component 6B)
- RAD51B (RAD51 paralog B)
- IGF2BP3 (insulin like growth factor 2 mRNA binding protein 3)
- RNF38 (ring finger protein 38)
- RLF (RLF zinc finger)
- NCAPD2 (non-SMC condensin I complex subunit D2)
- LATS2 (large tumor suppressor kinase 2)
- B4GALT5 (beta-1,4-galactosyltransferase 5)
- POLR2B (RNA polymerase II subunit B)
- UBE2E2 (ubiquitin conjugating enzyme E2 E2)
- CSDE1 (cold shock domain containing E1)
- OSBPL8 (oxysterol binding protein like 8)
- YWHAZ (tyrosine 3-monooxygenase/tryptophan 5-monooxygenase activation protein zeta)
- PPME1 (protein phosphatase methylesterase 1)
- RFX7 (regulatory factor X7)
- ANXA5 (annexin A5)
- AVL9 (AVL9 cell migration associated)
- BIRC6 (baculoviral IAP repeat containing 6)
- ITCH (itchy E3 ubiquitin protein ligase)
- PGK1 (phosphoglycerate kinase 1)
- OLA1 (Obg like ATPase 1)
- IMMP2L (inner mitochondrial membrane peptidase subunit 2)
- MATR3 (matrin 3)
- SRSF4 (serine and arginine rich splicing factor 4)
- SRPK2 (SRSF protein kinase 2)
- FBXO11 (F-box protein 11)
- KDM3A (lysine demethylase 3A)
- SMCHD1 (structural maintenance of chromosomes flexible hinge domain containing 1)
- MEMO1 (mediator of cell motility 1)
- MKI67 (marker of proliferation Ki-67)
- TAS2R14 (taste 2 receptor member 14)
- SFPQ (splicing factor proline and glutamine rich)
- PALS1 (protein associated with LIN7 1, MAGUK p55 family member)
- LUC7L2 (LUC7 like 2, pre-mRNA splicing factor)
- FXR1 (FMR1 autosomal homolog 1)
- TPM3 (tropomyosin 3)
- CAPRIN1 (cell cycle associated protein 1)
- UBE2G1 (ubiquitin conjugating enzyme E2 G1)

Decreased expression (100):
GAPDH, EGR1, ITPR2, VIM, TMSB10, MCL1, YBX3, HSP90B1, PTMA, MT2A, RPL35A, RPS8, ACTG1, RPS3, RPLP1, INTS6, TFPI2, RPL12, TPI1, RPL37A, TPT1, AEBP2, WNT2B, ATXN1, RPL37,
FTL, PFN1, RPS29, MTHFD1L, RPS15, SHANK2, AFF3, PRH1, POTEF, RPL31, RPL26, RPS19, RPL5, RPLP2, RPL9, RPL34, HLA-B, HMGA2, OSMR, SHC1, PDLIM5, TLN1, RPL28, RPS13, RPS12,
MDGA2, NABP1, HSP90AA1, DNAJA1, NAP1L1, VCL, NEK10, GPATCH2L, MYL12B, ERO1A, RYR3, RPS27, RACK1, RPS10, RPS24, RPL23, RPL19, RPL36, EIF1, RPS4X, RPS17, VDAC1, RPS20, RPLP0, PYGL,
CALR, TAPBP, YWHAB, HELZ2, MYL12A, CAVIN1, EIF4G3, RPS25, TPM2, WWTR1, TPM4, RPL32, SCD, RPL7A, P4HB, TRIM59, TRMT11, IFI6, ARPC2, RPL8, NACA, SLC9A1, RPS21, RPL18, ATP5F1E
